Silenced gene: KHNYN
Species: Homo sapiens
Database: CM4AI KOLF21J CRISPRi Gene Perturbation Atlas, Harmonizome

Up-regulated genes (238):
ABHD15, ACKR1, ACOT2, ADAM20, ADAT3, AGMAT, ALPK2, AMPD1, ANXA8, APH1B, APOL1, ARHGAP9, ARL3, ARMH2, ASB15, B3GNT8, BCL11A, BLOC1S5, BOLA2, BRAF, C13orf46, C1orf146, C2CD4B, C4A, C6,
C7, CARD11, CASQ1, CD53, CD79A, CDHR3, CDK13, CEBPZOS, CFAP206, CFAP74, CFHR3, CH25H, CHRNA1, CHRNA6, CISH, CLEC12A, CLRN1, CMTM5, COA4, COX6A2, COXFA4L2, CREG1, CSAD, CSK, CXCR6,
DAPL1, DCAF4L1, DDX53, DGKH, DNAJC22, DNMT3L, DOK3, DOK7, DPM2, DQX1, DRP2, DUXB, E4F1, EAPP, EDF1, EIF2S3, EIF4E1B, EPCAM, EPHB3, EPPIN, ERBB2, ERICH6, EXOC1L, FAM209A, FAM209B,
FAM53A, FAM90A11, FBXO40, GALR2, GARIN1A, GBP3, GFI1B, GJB1, GOLGA8R, GP2, GPR149, GPRC5D, GSTA1, GUCY2D, GVQW3, GYPB, H2BC12L, HAO2, HAS1, HBA2, HGF, HMX1, HTR3B, HUS1B, ICAM2,
IFITM10, IL16, IL22RA1, INHBC, IP6K1, IRAG2, IRAK2, KCNA5, KCNAB2, KCNK15, KIAA0408, KRTAP10-6, KXD1, LDHAL6A, LGALS2, LIPG, LLPH, LRGUK, LRRN4, LST1, LY6G5B, MAGEA10, MIER1, MLIP, MMAB,
MRC1, MS4A4E, MUC20, MYEOV, MYH13, MYO1F, MYOT, NCKAP1L, NDUFA10, NDUFAF6, NIPSNAP1, NOTCH2NLR, NPFFR1, NPIPB13, NPPB, NRSN1, NUTM2D, OPN1SW, OR11G2, OR1R1, OR51I2, OR52P1, P2RX6, P2RY13, PATE1,
PAX1, PAX7, PCDHA1, PCDHA8, PCDHGA12, PDE9A, PGBD1, PIK3CB, PIK3CD, PLA2G5, PLVAP, PPP1R14C, PPP4R3B, PRR12, PRR19, PTCHD3, PTPRO, RABEP2, RAX2, RCC1L, RGCC, RNASE11, RNF222, S100G, SAMD7,
SCG2, SCGB2B2, SCUBE3, SELPLG, SKAP1, SLC10A6, SLC16A11, SLC17A5, SLC20A1, SLC2A5, SLC2A7, SLC44A2, SMIM36, SP7, SPAAR, SPATA9, SPINK4, SPOCK2, SRRM3, STAP2, STEAP4, SULT2A1, TAC1, TACR2, TAF7L,
TARM1, TAS2R20, TBX22, TCAP, TCF21, TCF23, TEX26, THBD, TIA1, TLDC2, TLX3, TMEM217, TMPRSS12, TMPRSS6, TOPAZ1, TRANK1, TRARG1, TRIM31, TSSK4, TTC22, TUBA4B, UMAD1, USH1G, USP50, VEPH1,
VWA3A, XAGE3, ZAR1, ZFP14, ZFP3, ZIC4, ZNF423, ZNF646, ZNF662, ZNF703, ZRANB3, ZSCAN4, ZYX
